# AC-33-YJ09_0.1uM

Organism: Homo sapiens
Source: Harmonizome dataset NIBR DRUG-seq U2OS MoA Box Gene Expression Profiles
Set type: drug perturbation
Association: gene-drug perturbation associations by differential expression of gene following drug perturbation
Measurement: gene expression by RNA-seq

Dose=0.1uM, 9-Methoxy-2-[2-methoxyethyl(methyl)amino]-6,7-dihydropyrimido[6,1-a]isoquinolin-4-one, Inhibitors of Signal Transduction Pathways;MAPKAP-K2 (MK2) Inhibitors targeting MAPKAPK2 (Novartis, 11290018)

Increased expression (9):
RPLP2, TMSB10, TMEM258, POLR2L, RPS21, UQCR10, RPL38, RPLP1, HBA1

Decreased expression (12):
NFKBIA RPL11 RBPJ RXYLT1 TOR1B LRRC37B UBAP2 ZMPSTE24 STYXL1 SH3KBP1 WTAP HHATL

Link: https://pubchem.ncbi.nlm.nih.gov/compound/11290018
